Gene set: propylthiouracil-2837
Species: Homo sapiens
Database: Harmonizome dataset CMAP Signatures of Differentially Expressed Genes for Small Molecules
Set type: small molecule perturbation
Association: gene-small molecule associations by differential expression of gene following small molecule perturbation
Measurement: gene expression by microarray

Increased expression (99):
COL2A1, INPP4A, HPS1, HLA-DMB, MLXIP, TCP10L3, OR12D2, ATP6V1C1, LIME1, XIAP, FRMD1, RABGAP1, RCN3, MIR9-1HG, CNMD, MYH14, MYL4, SLC10A1, GINS4, GAST, HFE, NFKBIB, DEF6, AP4E1, ALS2CL,
MAPK10, HNRNPA3P1, NME5, VEZT, ERCC4, DHRS7, ZNF224, CLPS, ING2, SLC6A6, ABCA7, MS4A1, TDRD12, CLN8, ATAT1, UBQLN4, AFDN, SEC24D, H4C1, PAICS, CRIM1, ATM, NFAT5, PLEKHO2, KANSL3,
DLGAP4, TRAPPC9, IRS2, LZTR1, RANBP1, MLLT10, TRO, SH2D3C, PTPN12, FKRP, PRF1, GNL3L, MYB, FAXDC2, WDTC1, SH2D3A, NCR2, RABEP2, KDM8, RUNX1, ARHGAP26, ZNF652, TENM4, RPL35A, PRDX2,
PRKAG2, RPS4Y1, SH3GL3, HHAT, TRIO, IFT27, CCDC68, MEAK7, ZER1, EHBP1L1, DYNC1LI2, DLX2, ZNF287, CD22, STMN1, CYRIB, PRKACG, TWF1, CDC25C, LIMCH1, NHERF2, RRAGD, ZMYND8, SLC6A2

Decreased expression (98):
ABCC5, ACTN4, ANKRD13C-DT, ATG2A, ATG9A, AVEN, B3GNT1, BBS1, C14orf132, CBR4, CCDC186, CCNO, CCNT1, CHKB, CIC, CLN6, COBL, COL4A5, CORT, CTSK, CUEDC2, CWC25, DENND4A, DGAT1, DNAJB2,
DNAL4, DVL1, EPS8L2, ERMAP, FXR2, GK3, GLCE, GNL3LP1, GPATCH2L, GPATCH3, GYS1, H2BC4, HERC6, INF2, KCNMB4, KCNN4, KIF20B, LRCH1, LRP3, LRRC61, LYRM9, LZTFL1, LZTS3, MEIS1, METTL16,
MICAL3, MID1IP1, MKNK2, MSL1, MYL5, NLK, NRGN, NSD1, OLFML3, P2RX5, PADI2, PC, PRPH, PTDSS2, RPGR, SERPINA5, SEZ6L2, SIRT2, SLC20A2, SLC25A28, SLC29A2, SLC38A10, SLC46A3, SLC8B1, SMAD7,
SNUPN, SOWAHC, SPATA2L, SPINK4, SPRYD7, SREK1IP1, SSBP3, ST3GAL5, STRN, TCIRG1, TMEM115, TMEM120B, TRABD, TRAF6, TRMT2A, TTC33, WDR4, XYLT2, ZC3H3, ZKSCAN3, ZNF250, ZNF35, ZNF571
